Gene list: CRCGN012_HEPG2_24H:P15
Species: Homo sapiens
Database: Harmonizome dataset Carcinogenome Chemical Perturbation Carcinogenicity Signatures
Description: erythrosine 10.0 um perturbation at 24 h in HEPG2 (Carcinogenome)
Set type: small molecule perturbation
Association: gene-small molecule perturbation associations by differential expression of gene following small molecule perturbation
Measurement: gene expression by L1000 assay

Increased expression (23):
- LOC122526780 (uncharacterized LOC122526780)
- P4HTM (prolyl 4-hydroxylase, transmembrane)
- NOSIP (nitric oxide synthase interacting protein)
- GSTZ1 (glutathione S-transferase zeta 1)
- DYNLT3 (dynein light chain Tctex-type 3)
- VPS28 (VPS28 subunit of ESCRT-I)
- CYCS (cytochrome c, somatic)
- GPATCH8 (G-patch domain containing 8)
- TIAM1 (TIAM Rac1 associated GEF 1)
- ADRB2 (adrenoceptor beta 2)
- CDK6 (cyclin dependent kinase 6)
- INPP4B (inositol polyphosphate-4-phosphatase type II B)
- SMARCD2 (SWI/SNF related BAF chromatin remodeling complex subunit D2)
- PPP2R5E (protein phosphatase 2 regulatory subunit B'epsilon)
- NR1H2 (nuclear receptor subfamily 1 group H member 2)
- MAPKAPK5 (MAPK activated protein kinase 5)
- MYLK (myosin light chain kinase)
- ADH5 (alcohol dehydrogenase 5 (class III), chi polypeptide)
- H2BC12 (H2B clustered histone 12)
- PMS1 (PMS1 homolog 1, mismatch repair system component)
- ARID4B (AT-rich interaction domain 4B)
- HSPA1A (heat shock protein family A (Hsp70) member 1A)
- TMEM184C (transmembrane protein 184C)

Decreased expression (18):
LDHD, ZNF586, KDM3A, CD320, DERA, DNM1L, ATP6V1D, ZMIZ1, ST6GALNAC2, RPS5, TARBP1, TRIB3, SNX11, TWF2, BARX2, NGRN, CGREF1, VNN2
